BRD-K16604360_R(-)-2,10,11-TRIHYDROXY-N-PROPYL-NORAPORPHINE_VCAP_24.0_h_10.0_um
Homo sapiens, Harmonizome dataset LINCS L1000 CMAP Signatures of Differentially Expressed Genes for Small Molecules

Set type: small molecule perturbation
Association: gene-small molecule associations by differential expression of gene following small molecule perturbation
Measurement: gene expression by L1000 assay

Increased expression (8):
1060P11.3, GABRP, SST, TPSAB1, CLC, MYO5C, CXCR4, TAX1BP3

Decreased expression (7):
- MAGEA12 (MAGE family member A12)
- NFIB (nuclear factor I B)
- TUBB2A (tubulin beta 2A class IIa)
- MAP7 (microtubule associated protein 7)
- MAGEA3 (MAGE family member A3)
- MAGEA6 (MAGE family member A6)
- UQCRC2 (ubiquinol-cytochrome c reductase core protein 2)
